# CPC020 HA1E 6H-budesonide-10.0

Organism: Homo sapiens
Source: Enrichr library LINCS L1000 Chem Pert
Set type: genes differentially expressed after treatment with a drug or compound
Resource: https://clue.io/

Up-regulated or higher (38):
AAK1, ABR, ASS1, ATF4, ATP5PO, BTBD2, BTF3P11, CAPG, CASKIN2, CIB2, CLOCK, COA1, DNAJC9, DNTTIP2, EIF4B, FASTKD5, FGFR2, FPGS, HNRNPA3, ICAM3, IDH3A, IFNW1, IL16, KCNK5, MAP4K5,
NMT1, NPAS2, OLFML2B, P2RY14, PNOC, PPP1R9A, PSMF1, SLC5A6, ST8SIA3, TAF4, TM4SF1, TRIM13, VAMP1

Down-regulated or lower (57):
- ABHD6 (abhydrolase domain containing 6, acylglycerol lipase)
- ACKR4 (atypical chemokine receptor 4)
- ACOX1 (acyl-CoA oxidase 1)
- ACSBG1 (acyl-CoA synthetase bubblegum family member 1)
- ADAMTS2 (ADAM metallopeptidase with thrombospondin type 1 motif 2)
- ADAMTS7 (ADAM metallopeptidase with thrombospondin type 1 motif 7)
- ADD3 (adducin 3)
- AGL (amylo-alpha-1,6-glucosidase and 4-alpha-glucanotransferase)
- APBA1 (amyloid beta precursor protein binding family A member 1)
- ARHGAP35 (Rho GTPase activating protein 35)
- ATP8B2 (ATPase phospholipid transporting 8B2)
- ATXN2L (ataxin 2 like)
- ATXN7L1 (ataxin 7 like 1)
- BHMT (betaine--homocysteine S-methyltransferase)
- C5 (complement C5)
- CALM1 (calmodulin 1)
- CALU (calumenin)
- CAPRIN1 (cell cycle associated protein 1)
- CCDC92 (coiled-coil domain containing 92)
- CFLAR (CASP8 and FADD like apoptosis regulator)
- CHL1 (cell adhesion molecule L1 like)
- CLPTM1 (CLPTM1 regulator of GABA type A receptor forward trafficking)
- COCH (cochlin)
- CUL4B (cullin 4B)
- EPHA3 (EPH receptor A3)
- EPOR (erythropoietin receptor)
- EPRS1 (glutamyl-prolyl-tRNA synthetase 1)
- FDFT1 (farnesyl-diphosphate farnesyltransferase 1)
- FERMT2 (FERM domain containing kindlin 2)
- FOXG1 (forkhead box G1)
- GYS1 (glycogen synthase 1)
- H3C11 (H3 clustered histone 11)
- HMGCS1 (3-hydroxy-3-methylglutaryl-CoA synthase 1)
- HYOU1 (hypoxia up-regulated 1)
- IKBKE (inhibitor of nuclear factor kappa B kinase subunit epsilon)
- KDSR (3-ketodihydrosphingosine reductase)
- KLK13 (kallikrein related peptidase 13)
- NCK2 (NCK adaptor protein 2)
- NOTCH1 (notch receptor 1)
- NTRK2 (neurotrophic receptor tyrosine kinase 2)
- PAX8 (paired box 8)
- PHKG2 (phosphorylase kinase catalytic subunit gamma 2)
- PIK3R3 (phosphoinositide-3-kinase regulatory subunit 3)
- PLXDC1 (plexin domain containing 1)
- PLXNA1 (plexin A1)
- PPP6R1 (protein phosphatase 6 regulatory subunit 1)
- SIKE1 (suppressor of IKBKE 1)
- SLC22A1 (solute carrier family 22 member 1)
- SSTR3 (somatostatin receptor 3)
- TAF7L (TATA-box binding protein associated factor 7 like)
- TARBP1 (tRNA guanosine 2 -O-methyltransferase TARBP1)
- ZNF839 (zinc finger protein 839)
- ZNF91 (zinc finger protein 91)
- ZPBP (zona pellucida binding protein)
- ZSCAN12 (zinc finger and SCAN domain containing 12)
- ZYX (zyxin)
- ZZEF1 (zinc finger ZZ-type and EF-hand domain containing 1)
